Set: CPC006 AGS 6H-jzl-184-11.1
Species: Homo sapiens
Database: Enrichr library LINCS L1000 Chem Pert
Set type: genes differentially expressed after treatment with a drug or compound
Resource: https://clue.io/

Up-regulated or higher (152):
ABCF2, AKAP13, ALG12, AQP7, ASB4, ASPN, ATN1, ATP5PO, B9D2, BNIP3, BRD3OS, BRWD1, CCHCR1, CDC20, CDC42EP4, CDH3, CHAC1, CLIP1, COL4A3, COMMD8, COPS7B, COPS8, CPD, CPSF4, CTSE,
CTTN, DBI, DDX4, DECR2, DNAJB4, DNMT3A, DTL, DTNA, DTX2, DUSP6, DYRK1B, ENTREP3, EXT1, EYA2, FAM234B, FKBP1A, FOXM1, GABBR2, GABPB1, GALNT10, GRIK1, GUF1, GULP1, GYG2, H2BC8,
HAVCR1, HDGFL3, HIP1R, HNRNPA3, HUWE1, IBTK, ICA1, ICAM2, IER3IP1, IGHM, IGHMBP2, IGLL1, IL13RA1, IL16, IL17RC, IL21R, INF2, ING1, INTS9, ITGA2B, ITGA5, ITGB1BP1, JMJD7, JUN, KBTBD2,
KCNK15, KCNK5, KCNMA1, KCTD5, KDM4A, KDM5B, KIAA0894, KNG1, L1CAM, LDB3, LILRA5, LILRB3, LIMK1, LMO4, LPCAT4, LSM14A, MAP2K2, MARS1, MLEC, MLN, MPP3, MPZL1, NBR1, NCR3, NMT1,
NOS2, NOTCH2, NPDC1, NPM1, NPR1, NPRL3, NPTN, NPTX1, NR0B2, NRP1, NRP2, NRXN2, OTUB1, PCNA, PGAM1, PHKA1, PLCE1, PLPBP, PLPP3, POU4F2, PPFIBP2, PPIA, PPP1CA, PPP1R14B, PPP2R5B,
PREPL, PRPF4, PSMB1, PTPN1, PTPN22, REEP4, RPS6KB1, SOS2, ST8SIA3, TAF4, TAPBPL, TBC1D1, TBX2, TCP10L, TCP10L3, TCP11L1, TERF1, TJAP1, TLR5, TM4SF1, USP15, WASHC3, YIPF1, YME1L1, ZFAND5,
ZNF329, ZRSR2

Down-regulated or lower (68):
ABHD6 ADGRB3 AJAP1 AKR1C1 ASGR2 ASMT ATF7IP ATP6V1C1 ATXN7L1 BAHD1 BCAT1 BMP2K C6orf62 CALM1 CAPZB CASP10 CASP2 CBX1 CCNB1 CCZ1 CDK6 CENPM COPZ2 CYB5R4 DCTN5
DDX17 DEPDC5 DKK3 DNPH1 EPB41L2 ERVMER34-1 FGA FMO2 GABRA4 GHITM GNA15 GOLGB1 GPATCH8 H3C11 HACD3 HADHA HCG4B HEMK1 HLF HNF4A IKBKE KNOP1 MYDGF NIPSNAP1 NPRL2
NTRK2 PAGR1 PLXNA1 PRKAR1B RAB27A RECK RPN1 SIKE1 SLC1A4 SLC22A1 SQOR SRGN SSTR3 TNFRSF4 UTP25 ZNF821 ZNF83 ZNF862
